Gene set: HCAR1 knockdown 96h A375
Species: Homo sapiens
Database: Enrichr library L1000 Kinase and GPCR Perturbations
Set type: genes differentially expressed after knockdown, knockout, mutation or overexpression of the named gene
Resource: https://clue.io/

Up-regulated or higher (300):
MAGIX, MYO7B, TRPM6, ZNF257, ZNF701, HOXB8, LINC00588, PRDM5, RAB40A, NPHP1, HNRNPA3P1, H3C1, FETUB, TMEM186, USP53, PDE6B, GFM1, MRPL39, ZNF81, SLC9A2, MCF2, ICOSLG, TAS2R3, AGBL3, HELZ,
BCL2L11, E2F8, DLGAP2, CUL3, DELEC1, A4GALT, POU1F1, MAP3K20, PAX4, ZNF43, ERAL1, OTUD7B, FSHB, ZNF674, NCAPH2, KIR2DS3, NSUN7, PACS1, CFAP68, STXBP5L, MRE11, POLG2, COBL, DSCR4, SMIM2,
ERC1, FCGR2B, CSHL1, PSMF1, BPESC1, ACVRL1, ATXN3L, KCNQ1DN, COL19A1, HECW1, OPRL1, ADH6, GP5, THAP9, BAIAP3, SCNN1D, TMEM161A, ANGPT2, MTCL2, OR11A1, AAMP, FCGR1A, ADGRV1, GABRB1, GRIK3,
GABRA4, PHIP, MYO3A, SEMA3D, HRH4, TBX1, GRIA4, GHRHR, JAKMIP2, MRPS11, PLA2R1, SPAG11A, NGRN, ADCY10, ABCC9, MIA2, OR2H1, KCNA1, LOC100130354, ADCY9, GRIP1, ATXN3, ENTPD3, OR7C1, MAML3,
ZNF549, OPRM1, AHSA1, PPP2R3B, PROS1, GLE1, CFAP46, ZSCAN2, IFT22, POU3F4, ACVR1B, TTTY2, PURG, ITGB1, ATRNL1, KCTD17, OR2W1, C11orf58, NR5A1, CIAO3, TEX41, AANAT, SMAD5-AS1, CYP11B1, IFNA1,
UEVLD, MLNR, CATR1, CTAGE1, PSORS1C1, LPA, TEX13B, NR6A1, SLC2A6, PDE5A, FFAR3, MTMR10, MBD1, TEX12, CHD2, RGR, H4C1, GPR173, EFCAB11, THPO, IFNA8, PSG11, ACOXL, NRDE2, PSMC5,
RPS6, LOC100505960, PTH, RAB6B, SARDH, OR2B6, SYCE1L, RFPL1, P2RX3, SLC7A10, OGFOD3, RTEL1, ZNF440, GNB3, IFNB1, NEUROG3, SPRY1, LYRM9, OR2J2, ATG2B, KCNV2, DIAPH3, PGAP6, KIF25, NRAP,
ARL14, NAG18, SYT12, STAU1, PCDHA6, PF4V1, LRRC41, TDRD1, FAM13C, LOC100127886, MICOS10P1, DCTN1, PTPRB, FOXL1, VPS54, GABRG3, ADGB, OR6A2, PTTG2, APOBR, CNNM1, PEX5L, SARS2, DSPP, DNAJC28,
GH2, HTR7, MINDY2, KCNC1, CCT8, LOC100507164, MGC13053, GCM2, CILK1, NUP37, GPR3, PEX12, XCR1, GRM3, OS9, HTR4, ZNF355P, CDC73, CYSLTR1, A4GNT, DRD3, VENTXP1, AVPR1A, LY6G6E, COL8A1,
NOX3, GATD3, C17orf75, BMP3, TAS2R16, LRRC40, PRL, GCKR, ATP8B3, IQCH, PARVA, MAGOH2P, LOC729164, TNNI3K, GARNL3, BTBD8, NR5A2, GRID2, PRO2964, OR2J3, CAPN10, SPAM1, CHD4, SLC2A4, EYA3,
ADAM29, EPM2A, PLA2G4C, OR2H2, DNAJC4, TAF13, SCN3B, TAS2R8, TRPC3, LMAN2, KRTAP5-9, ADAM3A, ANKRD53, PBOV1, ACP1, AEN, PCDH11X, KRTAP1-3, GSTZ1, IGHG1, H3C12, RAVER2, ZNF682, CSH2, CNBP,
PMM2, LOC257152, GOLGA8G, KIAA1661, PDE12, ST6GALNAC2, SLC27A6, NXPH4, CSH1, PPBPP2, TSHZ2, RAD23A, COA4, AVPR2, ZNF407, LINC00652, PCDHB8, INSRR, OR7A10, ZNF391, HIF1A, NRG1, LCOR, UBXN2B, NR1I3

Down-regulated or lower (300):
ABCB8, ABCB9, ACTMAP, AMBRA1, ANKMY1, AP1G2, APOL2, ARCN1, ARF1, ARHGAP17, ARIH2, ARL8B, ARPC1B, ASMTL, ASPH, ATF7IP, ATP12A, ATP2C1, AURKB, AURKC, AZI2, B4GALT6, BAMBI, BIRC5, BMS1,
BORCS6, BRMS1, C14orf93, CACNG5, CBLC, CCDC57, CCNF, CD46, CD5L, CDC42EP4, CDKN1C, CELSR3, CEP85, CERS2, CFAP70, CHAD, CHEK2, CITED1, CLASP2, CLPS, CNIH3, CNOT1, COPB1, COPB2, COQ8A,
CRLF3, CRY2, CRYGC, CRYGD, CS, CTF1, CTNNAL1, CTRB2, CYB561D2, CYB5B, DAG1, DCP1A, DDB1, DFFA, DGUOK, DNM1, DOCK1, DOLPP1, DPAGT1, DTX2, EEF1E1, EFHD2, EGR1, EIF2AK2, ELOVL1,
EMD, ENTPD2, EPHA5, ERCC6L, ERG28, EXT1, EXT2, FBXW2, FKBP4, FLT3LG, FNDC11, FRMD4A, FZR1, G3BP2, GALNT1, GGA3, GIT1, GLYR1, GPBP1L1, GRAP2, GSTT1, GZMM, HAUS4, HBS1L, HCP5,
HDAC3, HGC6.3, HHIPL2, HLA-DRB6, IKZF4, INSL4, INTS5, IPO7, IRF3, ITGA10, KANK2, KCNS3, KHDRBS1, KPNA3, LAX1, LCE2B, LEPROTL1, LMAN1L, LMO7, LMTK1, LOC100128640, LOC100507424, LOC730227, LPCAT3, LRP10,
LTB, LTBP4, MAGT1, MALT1, MARK4, MBNL1, MCM7, MED6, MED8, MFN1, MGST2, MIF, MIS12, MKNK1, MKRN3, MLXIP, MOS, MRPL40, MRPS33, MTF1, MTNR1B, NDUFAF3, NEK9, NINJ2, NKX6-1,
NPAT, NPHP4, NRF1, NUP98, ODR4, OLFML3, OSBPL10, OSBPL3, P3H3, PAK4, PANK4, PDCD6, PDE3A, PDHA1, PDIA5, PDPK1, PHLDA2, PHLDB1, PLA2G4A, PLAGL2, PLD1, PLEKHA1, PLEKHM1, PLIN2, PLSCR4,
PMPCB, PNLIP, POLDIP3, POLR2J4, PPP2R5A, PRKAB1, PRPSAP1, PSG7, PSMB5, PSMB8, PSMD7, PSRC1, PTAFR, PTRH2, PURA, QDPR, R3HDM4, RAB3A, RAB3D, REST, RHBDD3, RHEB, RHPN1-AS1, RMND5A, RNF40,
RNFT2, RNPEPL1, ROPN1B, RPL23, RPN1, RPP38, RPRD2, RPS28, RREB1, RRP8, RTN2, RTN4, S100PBP, SAP30, SCFD1, SCTR, SDAD1, SDF2, SDHAF1, SEC61A1, SEMA5A, SEMA6D, SERPINB7, SF3B3, SFT2D2,
SGCE, SGPP1, SH3BP1, SHFL, SHOC2, SIRPB1, SKP1, SLC13A2, SLC19A2, SLC22A14, SLC37A4, SLC4A7, SLC52A2, SLC7A8, SMAGP, SMARCD2, SMPD1, SNED1, SNX6, SPATA31C2, SPEF1, SPTBN2, SPTBN4, SQSTM1, SREBF2,
SRSF4, STK38, STX18, TAPBPL, TARBP1, TBC1D10B, TCEAL9, TCERG1, TEX11, TFDP1, TFDP3, THADA, TKFC, TM6SF1, TM9SF1, TMEM134, TMEM144, TMEM87A, TMF1, TNFRSF1A, TNFRSF21, TRAF2, TRBC2, TRD, TRMT5,
TTC28, TTTY15, TUBB, TUFM, TWF2, TYW1, UNC5C, UPF1, UTY, UXS1, YBX3, YEATS2, ZBED4, ZDHHC24, ZDHHC7, ZEB1, ZIC4, ZNF212, ZNF484, ZNF629, ZNF638, ZNF692, ZNF813, ZSCAN32, ZSCAN5A
